Gene set: PIGW
Species: Homo sapiens
Database: Harmonizome dataset LINCS L1000 CMAP CRISPR Knockout Consensus Signatures
Description: phosphatidylinositol glycan anchor biosynthesis, class W. Glycosylphosphatidylinositol (GPI) is a complex glycolipid that anchors many proteins to the cell surface. PIGW acts in the third step of GPI biosynthesis and acylates the inositol ring of phosphatidylinositol (Murakami et al., 2003 [PubMed 14517336]).[supplied by OMIM, Mar 2008] (NCBI Entrez Gene Database, 284098)
Link: https://ncbi.nlm.nih.gov/gene/284098
Set type: gene perturbation
Association: gene-gene associations by differential expression of gene A following perturbation of gene B
Measurement: gene expression by L1000 assay

Increased expression (250):
KLF6, CRK, PXDN, ZMAT3, MFAP5, THBS2, INHBA, CCN2, DEFB1, OXA1L, TIMP3, GPR137B, F2R, GAS1, CDKN1A, SERPINB5, CLU, TPM4, S100A9, SPRR1A, IFITM3, COMP, ATF3, HLA-F, SMCO4,
CCNA2, FGFBP1, C1R, KLF7, SLC31A2, LAMB3, PERP, ACTA2, AKIRIN1, CD14, F2RL1, IKZF1, SPRR1B, RUNX1, CXCR4, TAGLN, COL11A1, ADM, SLPI, HLA-B, CA2, CEL, ACTB, KLK8, S100A8,
MXRA5, AREG, OLFML2B, SLC7A11, S100A2, IFITM2, CARHSP1, ZNF91, KLK5, IL15RA, TNFAIP3, SEMA4D, TUBA4A, SLC25A6, CLEC2B, MVP, DNTT, ABHD4, ZKSCAN1, SPON1, SKAP2, KIF3B, POU2AF1, SCNN1A, LMO2,
SULF1, MCL1, CEMIP, CYB561, CYP27B1, IER5, EMX2, TCTA, PLXNC1, GCH1, RCAN1, ASPN, PDZK1IP1, KRT7, TUFT1, CP, PSMB8, KRT14, PSAP, SLC39A8, YBX3, CXCL9, CXCL10, ALDH1A3, C1S,
AHNAK2, SPON2, ARMCX3, LY6D, ITGA6, HSPB1, CASP1, GREM1, SERPING1, TNFSF13, IGFBP2, ADAM10, NUSAP1, CD81, PRDX1, YIPF5, CLDN10, RAB11FIP1, COL10A1, AEBP1, HCP5, TNFSF10, LAPTM5, S100A7, PLAU,
TNFRSF10B, CSNK1E, MYH10, SOX4, CD93, KMT2A, CCL21, LRRFIP1, TYRP1, B3GNT2, LRPAP1, PLAAT3, SPINK1, PSMB9, CADM1, RAB9A, MMP12, GBP1, FSCN1, LY96, TRIM29, HSD17B11, SDC1, GUCY1A1, TMEM45A,
GNAI2, CASP4, RUNX3, ACTN1, GMDS, THBS1, IL10RB, ACKR3, PCLAF, GAB2, SPRR2B, PIP, HLA-C, VPS37B, HSPA6, IFIT3, C1QB, KLK6, HP, SFTPB, ARPP19, CLDN7, IL32, AKAP8L, UBE2L6,
TACC1, IGLL1, FBXO2, PSCA, TH, JUND, CASP7, LAMC2, POLDIP2, CD99, TWF2, TAP1, H2AX, LAMP3, KLK7, CLCA2, KCNQ1, SC5D, FXYD5, ARHGAP32, NNMT, ITGB2, RHOD, ZNF264, BEX4,
BAX, DSE, MAFB, MYO6, LYPD1, ARAP2, MICB, PBX3, ASS1, PI3, CD72, LAGE3, OGDHL, LEF1, ENAH, PLIN3, CHST15, RARRES2, FCGBP, LBH, VCAN, ERG, MXD4, BIK, INSR,
CD59, IL1B, BTN3A3, MEF2A, SLC35E1, ELK3, UCP2, KLK10, FCGR2A, BACE2, CASP3, MUC5B, ZNF706, PRKD2, KRT16, STAB1, SFRP4, IL36G, PODXL, MLXIP, EFNA1, GSTP1, GALNT2, TLCD3A, TACSTD2

Decreased expression (249):
BEX1 TBX3 ZNF589 MT1M JCHAIN MYBL1 NELL2 SYT1 DLK1 CHP1 CEP15 NEFH COL4A5 CFD RPS4Y1 BCHE CCP110 OPN3 EIF1AY PDGFC ZBTB18 SNAP25 OGN CDC42EP3 SORD
ATP1A2 ABCG2 PCLO BASP1 MS4A3 POLE2 NELL1 WFDC1 GRIA2 PAK1IP1 MBOAT7 ARNT2 TENT5A DNAJA3 PRSS21 GREB1 ZBTB20 CST3 ZNF532 P3H2 CSRP3 SI SCGB1A1 HLA-DQA1 FKBP4
RLIG1 ENC1 SSX2IP TDP2 PCOLCE2 GABRP NIBAN1 SLC25A13 PAGE4 ARL4A PTN SERPINA3 RAD54B PRKCA HCRT ACSM3 KCNJ16 LGALS3 NDP ARG2 AOC1 EDN3 OLFM4 NUDT11 MAOB
MXI1 PMS1 DLEU1 NPTX1 TPSAB1 EDNRA TXNIP CEACAM8 WNT5A TFPI SDHAF3 GAD1 MT1F GUCY2C MSH2 TRPS1 PTGDS DEFA4 AZU1 PITX3 KRT19 PRAME MAOA PBX1 ARHGAP29
CCNB2 ASNS PDE8B CUX2 DCK NFATC3 SLC16A4 IL17RB KDM5D SFRP1 NR1D2 KAT2B RHOT1 LMO3 C1orf115 TMEM100 LGALS13 CSAD TMEM158 NFAT5 CDH10 PRTN3 RPS6KA5 PLCB1 GALC
TMEM35A BCAS1 CRYM KLHL23 SCN3A H2AC6 FAM234B ELANE LRRC17 KCNAB1 CLCA1 CCK ACP3 PARM1 ALDH5A1 BMP5 GPRASP1 SVIL FXYD6 IGFBP1 ABHD6 NPY1R SLC16A1 PLA2G4A MSMB
GTF3A TBC1D31 ZBTB35 PTPN4 PTGER2 TSC22D3 PGAP3 TFF3 ALDH6A1 SLC14A1 DYNC1I1 ZBED8 SMYD3 CNPY3 SAXO6 DBF4 CD177 MATN2 ZNF804A TLK2 TNNT1 PDE4D MGAM SLC17A7 NCAM1
SRGN NOL11 TIPRL COL21A1 SLC15A2 WIF1 SKIC8 CHN2 GCLC MTMR2 PPP1R9A CTNNA2 MKKS HERPUD1 SMYD2 BPI AQP9 SETD6 SCGB1D2 MLPH KRT15 MAGOHB ADAM22 FGR AKR1C3
NTRK2 HK2 KLF3-AS1 AKAP7 MAD2L1 ABCA5 FBXO5 PIN1 CLC EPAS1 FOXA1 APOBEC3B DCLK1 PPP1R3C TCEAL2 SRSF7 APOB CDKN2A MOK CD302 PPP3CB PER3 DLX5 MYBPC1 COL2A1
HOMER2 TSPAN7 EIF5A DDX10 GABBR1 MTCL1 ZNF184 TEX30 RNASE2 PEG3 GLRX2 PDZRN4 GFAP TOGARAM1 ZDHHC11 LGR5 AADAC NOTCH2 BID TM4SF4 UAP1 HDAC4 PGAP1 CDK13
